Organism: Homo sapiens
Source: Harmonizome dataset CMAP Signatures of Differentially Expressed Genes for Small Molecules
Set type: small molecule perturbation
Association: gene-small molecule associations by differential expression of gene following small molecule perturbation
Measurement: gene expression by microarray

Increased expression (100):
ACTA2, AHNAK2, AK1, ALDH2, ANKRA2, AP1S1, ARL2BP, BAX, BDKRB2, BTG2, CABYR, CCDC71, CCL27, CDKN1A, CEACAM7, CFLAR, COL14A1, CYP1A1, CYP3A5, DPP4, DRD2, EFNB3, EPHA2, EVA1B, FAS,
FCMR, FDXR, FGB, FGD1, FOSL1, FYB1, GADD45A, GLS2, GPR143, GPR87, HAAO, HLA-DQB1, HOXA4, HPSE2, HTR4, IGHG1, JAG1, KCND3, KLF13, LAMC3, LIF, LIMK2, LOC157562, LY6D, MAP3K1,
MAST3, MC1R, MDM2, MIR22HG, MR1, NHLH2, NOTCH1, NR3C1, PCOTH, PHLDA3, PI4K2A, PIDD1, PIK3R3, PITX1, PLAU, PLK3, PNPLA3, PSCA, PSMD9, PVT1, RBFOX1, RERE, RRBP1, S100A2, SDHB,
SERPINF1, SESN1, SGCD, SH3BP2, SLC7A8, SMAD4, SPARCL1, SVEP1, TBCD, TCP11L1, TIGAR, TMEM176A, TNFRSF10B, TNFRSF10C, TNFSF10, TP53I3, TRIB2, URB1, USP53, WDFY3, WSCD1, XPC, ZMAT3, ZNF747, ZNF750

Decreased expression (98):
IDI2-AS1 COA7 FBXL6 SLC16A10 WASF3 CNNM1 LINC00115 AMDHD2 USP19 DAGLA BRIP1 LZTS3 TMC5 ALDH1B1 HJURP BMP4 PODXL2 USP5 CARD8 E2F8 SREK1IP1 CHAC1 FAM86B1 CTH SLC35C1
NUDT18 NLK PEX10 EXO1 RIGI HSD17B11 IL15RA ZNF365 CDT1 MACIR AMD1 DSCAM LYZ RHPN1-AS1 PACS1 MYC GPC3 SLC44A1 CHST10 FBXO5 MBNL3 TUT1 RNF126P1 PARP12 TDRD1
CLCN5 SSBP3 VASH2 CD302 H1-5 NDC80 CEMIP ZNF239 DNA2 PPP4R3B FJX1 SLC29A2 REM1 ROM1 H2AC13 OR7E156P KIF14 SLC9A2 ERN2 SPRY2 PLA2G3 HPSE GPR19 USB1 SNHG20
RIN2 WDR3 SCN1B GJA1 NPFFR1 CA5BP1 ZBTB25 ARID3B MTA2 SCGB2A2 ITPKB ZNF134 EMID1 MRPS18C H2AC18 BORA MVD VAV1 SKIC2 MUC3A SKA1 ABHD17B JHY

Set: hycanthone-3229
